CPC006 AGS 6H-BRD-K90735586-10.0
Homo sapiens, Enrichr library LINCS L1000 Chem Pert

Set type: genes differentially expressed after treatment with a drug or compound
Resource: https://clue.io/

Up-regulated or higher (92):
NOP16 ANKRD12 FBLN1 TBC1D1 KLF9 ESM1 ABCE1 KCNJ5 NPEPL1 TNFRSF11B LDLRAP1 NRXN2 PMP22 DNAH3 DPF2 NR2F6 NPRL3 DICER1 IGFBP1 HIP1R INPP4A PPFIBP2 COPS8 GALNT10 PKLR
COPS7B IL13RA1 WASHC3 CDC14A RPA1 CUL5 RREB1 DECR2 OTUB1 IL16 ASPN WSB1 HAVCR1 PPP1R14B PTMA POU4F2 GNPAT HUNK CLIP1 PREPL ARHGEF18 SLC5A1 MTCL1 NPBWR2 GAPDH
NPR2 ITGA5 ARFGAP1 MYO1F RPAIN L1CAM NCR3 MAP2K2 PTPN21 RGS10 EFCAB11 NUP210 GCLC SKA1 LSM14A REEP4 PSORS1C2 SOX11 CAD PKP3 KCND2 ATP5MG HUS1 XBP1 HTR5A
RARB ZNF395 PPIA P3H2 EDEM1 EPAS1 IGHM DTNA FAM234B ST3GAL6 ATP6V0E1 ALOX5AP LPGAT1 JMJD7 GOLGA2 SOS2 AOX1

Down-regulated or lower (45):
HLF FBXO38 ATP7A ASMTL-AS1 CCDC22 ATF7IP HCG4 DHRS2 HLTF ZSWIM1 DDX17 CHD7 CREM ZNF821 ZNF862 LCOR ALPK3 FERMT1 CALM1 FOXP3 CCNB1 FBXW7 IKBKE ARRB2 DPY19L2P2
CBX1 GABRA4 GTF3C5 GOLGB1 ARPC4 DDX11 DIP2A CCND3 CBFA2T2 GHITM ARMC9 ZSCAN5A UBR7 KDSR HEBP1 ABCD1 CASP10 CRYZ ADD3 CHRNB1
